Organism: Homo sapiens
Source: Harmonizome dataset LINCS L1000 CMAP Chemical Perturbation Consensus Signatures
Set type: small molecule perturbation
Association: gene-small molecule associations by differential expression of gene following small molecule perturbation
Measurement: gene expression by L1000 assay

Increased expression (10):
- PAK1 (p21 (RAC1) activated kinase 1)
- ZW10 (zw10 kinetochore protein)
- PDZK1 (PDZ domain containing 1)
- SLC1A4 (solute carrier family 1 member 4)
- CXCR1 (C-X-C motif chemokine receptor 1)
- SLCO4C1 (solute carrier organic anion transporter family member 4C1)
- GH1 (growth hormone 1)
- ALDH8A1 (aldehyde dehydrogenase 8 family member A1)
- CCL23 (C-C motif chemokine ligand 23)
- CAMKV (CaM kinase like vesicle associated)

Decreased expression (18):
POLR2I, TBCB, PSMD2, TMEM147, DVL3, PAK2, COX6B1, MEOX2, NCBP2, RUVBL1, RYR1, SPEG, COL6A3, MT2A, RBM42, PSMD8, DLG1, SGCA

Gene list: BRD-K97865175
